# Vilanterol_HS-578T

Organism: Homo sapiens
Source: Harmonizome dataset Tahoe Therapeutics Tahoe 100M Perturbation Atlas
Set type: drug perturbation
Association: gene-drug perturbation associations by differential expression of gene following drug perturbation
Measurement: gene expression by RNA-seq

Vilanterol perturbation in HS-578T cell line (Tahoe Therapeutics)

Increased expression (100):
TGFBI, PLOD2, SERPINE1, HIPK2, FNDC3B, ITGA2, SEC61A1, BNIP3L, HMGA2, IGFBP7, GBE1, STC1, ZSWIM6, FN1, RND3, IFI6, HIVEP2, LIMS1, NKAIN3, SPOCK1, SPARC, SLC38A2, HSP90AB1, PICALM, GAPDH,
IL6ST, NFE2L1, PDIA6, WWTR1, RPS6, RPS12, SQSTM1, ENO1, JARID2, NAV1, SON, SPTBN1, RPS2, INHBA, DPYSL2, COL6A3, POSTN, ZBTB38, CSNK1A1, TPT1, MBNL1, CLTC, GOLGB1, PABPC1, HDAC9,
RPS3, AGO3, SERPINE2, LAMC1, NPM1, VMP1, RERE, KPNA4, RABGEF1, CXCL8, PGM3, NR3C1, ATF4, SFTPA2, MMAB, COL3A1, TMF1, ERBIN, ERRFI1, ANKRD11, ALCAM, FBXL13, ANKRD12, PDLIM5, TMEM158,
NAV2, TTC3, EP300, ATP2B4, RACK1, MRTFA, ASCC3, RPL37A, SFPQ, ANKHD1, CHD1, RPL18, SDC2, EIF2S2, JAK1, IGF2BP2, BRD4, TNFAIP3, CDK13, ATP2B1, GLS2, UBE2E2, UGCG, PITPNB, INTS6

Decreased expression (100):
- VIM (vimentin)
- HSPA5 (heat shock protein family A (Hsp70) member 5)
- TPM4 (tropomyosin 4)
- IGFBP3 (insulin like growth factor binding protein 3)
- COL1A1 (collagen type I alpha 1 chain)
- PTMA (prothymosin alpha)
- TIMP3 (TIMP metallopeptidase inhibitor 3)
- IER3 (immediate early response 3)
- FTL (ferritin light chain)
- ZBTB20 (zinc finger and BTB domain containing 20)
- CDH13 (cadherin 13)
- CAVIN1 (caveolae associated protein 1)
- COL1A2 (collagen type I alpha 2 chain)
- TMSB10 (thymosin beta 10)
- DLG1 (discs large MAGUK scaffold protein 1)
- SEMA5A (semaphorin 5A)
- F3 (coagulation factor III, tissue factor)
- LOC112694756 (uncharaterized LOC112694756)
- CD44 (CD44 molecule (IN blood group))
- RRBP1 (ribosome binding protein 1)
- TMSB4X (thymosin beta 4 X-linked)
- LMAN1 (lectin, mannose binding 1)
- LOXL2 (lysyl oxidase like 2)
- ADAMTS6 (ADAM metallopeptidase with thrombospondin type 1 motif 6)
- DPYD (dihydropyrimidine dehydrogenase)
- RPLP1 (ribosomal protein lateral stalk subunit P1)
- TRIO (trio Rho guanine nucleotide exchange factor)
- MAP1B (microtubule associated protein 1B)
- ANXA2 (annexin A2)
- LOX (lysyl oxidase)
- KPNB1 (karyopherin subunit beta 1)
- SBF2 (SET binding factor 2)
- VDAC1 (voltage dependent anion channel 1)
- ELL2 (elongation factor for RNA polymerase II 2)
- MYH9 (myosin heavy chain 9)
- YBX1 (Y-box binding protein 1)
- SMAD3 (SMAD family member 3)
- CALR (calreticulin)
- EXT1 (exostosin glycosyltransferase 1)
- RLF (RLF zinc finger)
- LDHA (lactate dehydrogenase A)
- PXDN (peroxidasin)
- USP3 (ubiquitin specific peptidase 3)
- S100A6 (S100 calcium binding protein A6)
- SMC4 (structural maintenance of chromosomes 4)
- PKM (pyruvate kinase M1/2)
- MARCKS (myristoylated alanine rich protein kinase C substrate)
- COL7A1 (collagen type VII alpha 1 chain)
- MT2A (metallothionein 2A)
- BHLHE40 (basic helix-loop-helix family member e40)
- COL5A1 (collagen type V alpha 1 chain)
- ERO1A (endoplasmic reticulum oxidoreductase 1 alpha)
- RAD51B (RAD51 paralog B)
- APOLD1 (apolipoprotein L domain containing 1)
- SERINC3 (serine incorporator 3)
- FTH1 (ferritin heavy chain 1)
- SLC25A37 (solute carrier family 25 member 37)
- NDFIP1 (Nedd4 family interacting protein 1)
- CADM1 (cell adhesion molecule 1)
- KDM3A (lysine demethylase 3A)
- WDR45B (WD repeat domain 45B)
- FOSL1 (FOS like 1, AP-1 transcription factor subunit)
- AXL (AXL receptor tyrosine kinase)
- RPLP0 (ribosomal protein lateral stalk subunit P0)
- SLC5A3 (solute carrier family 5 member 3)
- SUPT3H (SPT3 homolog, SAGA and STAGA complex component)
- BNC2 (basonuclin zinc finger protein 2)
- RPL38 (ribosomal protein L38)
- HDLBP (high density lipoprotein binding protein)
- PRELID2 (PRELI domain containing 2)
- ITGB1 (integrin subunit beta 1)
- HAS2 (hyaluronan synthase 2)
- CAV1 (caveolin 1)
- CALD1 (caldesmon 1)
- LOC102724023 (glutamine amidotransferase class 1 domain containing 3B)
- RPS24 (ribosomal protein S24)
- P4HA2 (prolyl 4-hydroxylase subunit alpha 2)
- HLA-E (major histocompatibility complex, class I, E)
- IRF2BP2 (interferon regulatory factor 2 binding protein 2)
- HNRNPA1 (heterogeneous nuclear ribonucleoprotein A1)
- RAD21 (RAD21 cohesin complex component)
- ABI3BP (ABI family member 3 binding protein)
- RSRC1 (arginine and serine rich coiled-coil 1)
- CALM2 (calmodulin 2)
- SEMA4B (semaphorin 4B)
- RPL19 (ribosomal protein L19)
- P3H2 (prolyl 3-hydroxylase 2)
- ITGA3 (integrin subunit alpha 3)
- ICAM1 (intercellular adhesion molecule 1)
- SCD (stearoyl-CoA desaturase)
- ARPC2 (actin related protein 2/3 complex subunit 2)
- ZNF292 (zinc finger protein 292)
- PJA2 (praja ring finger ubiquitin ligase 2)
- SEPTIN7 (septin 7)
- TPM1 (tropomyosin 1)
- SYNJ2 (synaptojanin 2)
- BCAS3 (BCAS3 microtubule associated cell migration factor)
- PFKFB4 (6-phosphofructo-2-kinase/fructose-2,6-biphosphatase 4)
- ABCA1 (ATP binding cassette subfamily A member 1)
- CCDC91 (coiled-coil domain containing 91)
